EMX2OS-ASO_G0229847_AD_02-DEGs
Homo sapiens, Enrichr library FANTOM6 lncRNA KD DEGs

Set type: genes differentially expressed after knockdown, knockout, mutation or overexpression of the named gene
Resource: https://fantom.gsc.riken.jp/6/

Up-regulated or higher (7):
ADAMTSL4-AS1, IER2, PBX2, PIM2, TPT1, UBXN6, VASN

Down-regulated or lower (1098):
ZDHHC23, THAP11, TBCEL, BRI3, PARP12, ASAP2, GOLM1, BLTP2, SCUBE2, DMWD, GBA2, GIGYF1, RAB3IL1, PTGES2, GRK2, RILPL1, SCN1B, MCU, CEP170B, VASH1, PRRX2, SLC12A4, PPTC7, ZBTB4, EMILIN2,
SPACA6, SOS2, KTN1, MAFG, CDC16, PITPNM1, CARS2, NPAS2, EHMT2, SULF2, USP12, PI4K2A, SLC25A42, SAV1, FZD2, HNRNPUL2, SH3GL1, QKI, DNAJC21, PHF10, RAP1A, UNC119B, THSD4, PSD4, CCDC85C,
NETO2, PLXDC2, XPO6, CUL3, AXIN1, BRD1, DUSP7, BLOC1S4, ZNRF1, B3GALT6, ANKS1A, LIFR, PREX1, FBH1, TFEB, PPFIA1, PLXNA1, EPB41L3, TRIM33, RAB15, AKT1S1, HUNK, ABL1, MED13L, ZDHHC16,
CSF1, PDXK, PPP1R12C, OLFM2, PIK3R1, MTMR1, STUB1, CSGALNACT2, SMAD4, CBX7, SIRT1, SNF8, MSANTD3, LINC01273, FAM149B1, LRRC8A, ZC3H12C, MXD4, VKORC1L1, SLC6A8, GNA12, KLHL2, ZNF746, KCTD15, TUBGCP6,
BRD7, MAPK14, PHC1, MOGS, ABCA2, HOMER3, INPPL1, N4BP1, OAF, COL4A2, SPEN, SHF, CHMP4B, ZNF395, PTPRJ, DMPK, ANKLE2, STRN, ERF, LONRF1, TTC19, IRX5, ZSWIM6, NIPA1, FAM117A,
TBC1D10B, RN7SL569P, ADO, STRN4, STAT5B, KCNG1, NCOA6, PBRM1, PLCB4, EVC2, SMYD4, TMEM54, IGFBP2, FAM149A, MAP3K10, TAB2, MIR638, MYO1B, USP24, CARNMT1, BCLAF3, IL1R1, CDR2, NPLOC4, RYK,
TAF10, MYO10, EIF4E3, CRIM1, ATP8B2, SPATS2L, IPMK, PRXL2C, ODC1, CDC42BPB, LACTB, MTURN, TERF2, PPP1R9B, TTLL12, DGKD, PLEKHO1, MLEC, TRAM2, BOC, TBC1D2B, ADARB1, SH3PXD2B, INSYN1, NENF,
CBX4, CCSER2, ULK2, WWC2, ZNF839, OXSR1, SMARCD2, TAF5L, SELENON, BAP1, SMAP2, PI4KA, KDM3B, CERS6, CRAMP1, ZNF710, ATXN7L3, LSM14B, OSBPL10, ZNF652, CARM1, SIAH2, PIK3CA, AOPEP, CYS1,
UBFD1, DNPEP, ARHGAP39, FGFRL1, TCF7L1, ORAI2, JDP2, DGAT1, TMCC1, DENND2A, MARCHF2, TMEM245, ABLIM1, ZNF362, ACSS1, BMPR1A, IMPA2, VEGFC, PDE8A, HECTD4, FNDC10, ANKS6, EI24, RILP, GNPTAB,
SYNC, REST, WWC3, DACT3, SMURF2, FAM89B, ADGRA3, NSD3, EPC2, TMEM121, PPP1R13B, NUDT3, REXO1, TLN1, ALYREF, EFNB2, TRAK1, STIMATE-MUSTN1, CIZ1, FAM107B, UBE2M, L1CAM, EVC, PSMD2, MAP3K1,
PITX1, SLC25A23, DTNBP1, HSPG2, MACF1, ADGRA2, SLC25A29, PLXNA3, HOOK3, CHD3, ZCCHC24, IRF2BP1, FAM171A2, CLIP4, ZNF12, RNF144A, PRKAR2B, MYBL1, HDGFL3, DNAJA4, ENTR1, TP53BP2, ARHGEF11, ARF6, LIMK1,
KDM4B, CNTN3, BMP1, KLHL29, PACS2, DENND5B, PPARA, MIMS2, KIAA2013, WASH2P, TTC7B, TNKS2, NPTX2, FNTA, KCTD3, KHDRBS3, RNASET2, FZR1, JADE3, ZFP69, PIP5K1C, LARP1, PARD3, IRAK1, SLC71A2,
WDFY3, THBS1, NADK, COLEC12, RFX7, NSMF, CERK, ZBTB7A, ERO1A, MBD3, SDC3, ROCK2, SLC36A4, UBE2H, ZDHHC18, NTN4, PABPN1, PITPNM3, BICD2, EP300, EIF2AK1, SLC45A4, FAM193B, UBTD2, TGFBR1,
RAB22A, BPNT2, PTDSS2, ESYT2, ZHX3, KCTD1, CASD1, MYO5A, GIPC1, ZMYND11, UBE2Z, CTDSPL, PPP3CA, SRRM2, ZFTA, ARRDC2, NR4A2, DENND3, KLHDC2, MAPK1, SBF1, FAM20B, HAPSTR1, TADA2B, MSL1,
MAP2K2, CCM2, POGK, STK25, DNM2, SPINDOC, MTHFD1L, ARHGAP35, DCHS1, FAM241A, AHDC1, ARHGEF10L, ZSWIM8, IQCE, LRP6, SLC66A2, CNOT11, ZNF469, AFG2A, CEBPB, TXNL4A, CHSY1, TMEM203, DLG1, CTBP1,
USF3, LAMA5, ZNF513, SSBP3, RAB21, CAPN10, SLC2A4RG, CRELD2, SKI, MACROH2A1, CAPNS1, DNLZ, CCDC92, CLUH, ZDHHC2, PPP1R14B, ADAMTS10, SBSPON, MPRIP, ADCY9, TTLL11, SRXN1, WASF3, CNNM4, CHSY3,
ARFGEF2, PI4K2B, ACBD3, PDZRN3, CDHR3, POMGNT1, USP31, CYTH1, SHROOM3, HYAL2, BCAR3, SOX11, BMPR2, SETD1B, PPP2CB, ARHGEF10, IFT54, NAGLU, REV1, STAC, MAN2A2, RAB40B, NRBP2, KBTBD2, UAP1L1,
GALNT10, BRPF3, RDH14, WRNIP1, ZNF385A, SNAPC4, RNF157, MAP2K4, FRS3, GNA13, COBLL1, TMTC1, BICC1, STK39, SRF, GADD45GIP1, SRRD, JMJD8, YRDC, UBP1, LFNG, C8orf82, MTSS2, FAM76B, TCEA2,
USP48, LONP1, WWC1, PTPRM, URI1, FBXW4, TASOR2, MYBL2, CDK9, JMY, ARHGAP32, WDR59, HIPK1, AHCYL1, GPSM1, SMARCD3, XBP1, GPRIN1, LMBR1, ATP6V1E2, AMIGO2, ZSCAN29, SIX2, PCNX1, CYC1,
RALBP1, RETREG2, CSNK1E, DCAF15, MSX1, IL13RA1, RAPGEF1, ATP13A3, TMX4, TJP1, ZBED4, BOK, AKT1, ENGASE, ATXN7, CCZ1, NR1D2, TBC1D1, SERTAD4, SFRP1, PGAM5, NPTX1, ATPAF1, MORC2, MPND,
SPIRE1, SLCO3A1, ERMP1, GPT2, ATRN, HDGF, TBC1D8, TRIOBP, TMEM132A, MOSMO, SLC12A7, KIF13A, AGAP1, CAPRIN2, TATDN2, PGP, PKD1P6, KRT10, ARHGAP21, NOMO1, MAPK3, ZNF598, SETD1A, MTCL1, ELK4,
MBOAT2, HS6ST1, TMEM268, ARL4C, ETS1, SLC15A4, MMP17, DUS1L, KDM1A, NIN, MAFK, ZNF318, FAM199X, TNFSF12, ADAM23, EPB41L1, LAPTM4B, CUL4A, AMFR, ELAVL1, UBAC1, BMI1, CDKN2D, JUND, ABHD17A,
ZCCHC3, ITPKC, SCRIB, GTF3C4, NRIP1, ZNF641, PKD2, EMX2OS, CLIP2, AEBP2, SYNJ2, AP5B1, UBE2Q1, DEAF1, FLVCR1, PAQR3, MAML1, ZBTB22, MBD2, NIPAL2, TLE5, NPHP3, PIEZO1, PANK1, GRAMD4,
SLC29A4, GLIS2, MLLT1, TXNDC5, NPR2, GNAQ, MXRA7, WSB2, TAFA5, CLPTM1L, GNAS, UNC5B, TCF3, BMP2K, KCMF1, TGFBRAP1, GRK6, TSPAN17, TTC3, PPP2R5A, ANKRD17, FKBP1B, PRKCI, ZNF639, ZNF48,
SIPA1, LRRC75B, KMT5A, ATP11A, FUBP3, ACVR1B, AGPS, BRI3BP, TMEM259, GLS, DDX42, HEBP2, STIM2, KRAS, EID2, NIBAN2, PALS2, PURB, ERI3, SLC27A4, DNMT3A, KLHDC10, TDRP, ZNF609, PTPN12,
PRR5-ARHGAP8, ERFE, RND2, SGSM2, BATF3, COL5A1, SOX12, PGAP6, EIF2B5, BTBD7, TPRG1L, APLP1, CNOT12, NEO1, SLC9A7, DIRAS1, PLEKHG1, DOCK7, NFATC1, PDXP, NT5DC3, ADD1, CPSF4, CASK, C19orf12,
TCFL5, C19orf47, PAXBP1, SLC25A28, PACS1, TAPT1, FAM120A, SNX9, ASIC1, KIAA0930, FBXL7, ATP13A1, KAT2B, NCK2, TTL, PRSS12, UBQLN4, NELFB, MTCL2, MAST2, RPS6KA1, RAB32, DOCK5, MICU3, RRAGC,
GLRX5, NACC1, NR2F6, E2F4, INAFM1, MKI67, FNIP2, ARID3A, ADAMTS14, DICER1, SLC35D2, RALGAPB, KMT2B, BAIAP2-DT, ZMYND19, MAP3K3, AGFG1, PAIP1, PDE8B, SIRT7, GPR153, ANKRD33B, TTC7A, ATP1A1, SEL1L3,
SPIRE2, AKAP1, MEIS3, TMEM214, ENPP1, DUSP5, DGKH, PINK1, FADS3, AGO1, PLEKHM2, LRP8, PHF20L1, DIAPH1, ATP11B, IGF2R, CDC14B, SHANK1, FAM171A1, DENND6A, DYRK2, BCAR1, HOXD13, TMEM200B, RABL6,
RP9P, PHLDA3, KIFC3, CCNYL1, TMEM248, DOK6, ZDHHC1, BIRC6, DNAAF5, SRSF9, DOCK6, GDF1, GIT1, SETD2, BIN1, IRF2BPL, HHEX, GADD45A, MICALL1, VPS37D, MIR152, WWP1, NUS1, MSRB2, ENAH,
NAA30, DVL3, ST3GAL5, AGPAT3, PGRMC2, ZNF768, UGCG, CBFB, EEIG2, RECQL4, COL8A2, OSGIN2, QSOX2, TRRAP, EFHD2, ATP13A2, FLNC, DGKZ, TMEM120B, NLK, NEK7, ZFP91, ST3GAL2, SPOPL, FBN1,
SPRING1, CSNK1G2, CMIP, HSF1, TM9SF3, SEMA4C, MLYCD, MYPOP, HRAS, ARHGAP8, METRNL, NCKAP1, LRFN3, PER2, GCLC, ZNF512B, ECI1, PARD6G, CAMSAP2, DPY19L4, SENP3, MKRN1, B3GNT9, KCTD17, INAFM2,
EIF3B, TESK1, INO80, EIF4ENIF1, ATOSA, ARRDC4, STXBP5, PELI3, HABP4, RAB31, SAP30L, PLOD2, MAZ, PCNX2, STAT5A, STRBP, ARL5A, NAB1, AUH, FJX1, C1orf122, WIZ, TMEM176A, SCARA3, ITPR3,
DOT1L, HGSNAT, ADCY6, PLBD2, ARL8A, ESRRA, SNX30, PARD3B, FGF2, PDE9A, MMP2, OSBP, VPS54, TXNDC11, NEURL4, ARID1B, ZMYM4, RNF220, SLC7A5, WAC, SMURF1, RALGDS, TACC1, PRKACA, MFSD6,
PTPRF, GNB1, PTP4A2, AKAP17A, STARD10, UBE2S, SSBP4, NT5DC2, SLC35E1, GLI3, CCZ1B, RMND5A, RC3H1, PSME4, RRAS, ATP10A, MAPK9, ATP9A, CEP55, ABCB10, SNTB2, FNDC4, H2AZ2, DNAJC25, OPN3,
SET, CELSR1, DENND4B, TANC2, STK11, TULP4, EIF4EBP2, SGMS2, YPEL3, UBE3C, MRGBP, NR4A1, CCDC149, TRAPPC10, ZNF688, MARVELD1, SP3, GRB10, RNF152, B4GALT5, GMEB2, PRDM4, SNX18, CPNE2, SRM,
GRK3, STX2, RUNDC1, STK40, RALGAPA2, MAP4K3, B4GALT2, DNAJC13, PYGO1, IQSEC1, MALT1, TCF20, MAPK12, GTF2E2, NUMBL, RMI2, GPCPD1, TTYH3, PLCL2, GJC1, PREB, KLHL42, SMARCC1, METRN, HES4,
IGDCC4, PPP1R37, ZNF713, SNED1, CNIH2, NECTIN3, TBX4, PIP4K2A, TDRD7, KCND3, LARP4B, TNFSF12-TNFSF13, MAN1C1, P4HA3, FBXW5, CABLES1, LRP5, TAB3, NAV1, TIGD5, DEXI, SAMD4A, DCBLD1, SH2D5, TUSC1,
NDST2, DVL1, FBRSL1, ZNF653, TMEM181, UST, GTPBP2, FEZ2, CNOT6, RRP36, RAB11FIP2, STS, NECAB3, NECTIN1, ERRFI1, ANKRD13A, OTULIN, SNTA1, CCNG2, CERS1, FMR1, TRIM8, PPP1R3F, ZXDC, CCDC136,
TTBK2, TM7SF3, GNAI2, SNX7, TMCC2, ITGB5, FOSL2, ITPK1, MFHAS1, FAM168B, DYNLL2, TOMM40, GLTP, DCAF5, PKP4, CTSZ, ZBTB34, WDTC1, RCOR2, FZD7, APBA1, BCR, GSE1, MKNK2, PITPNA,
FOXP4, ATMIN, MFSD12, LRRK1, CAB39, FMNL3, MYO9B, CTXN1, FNDC1, GSK3A, FBXW8, MICOS10-NBL1, DENND5A, MARK2, HNRNPL, TRIM44, NEDD4L, BRD4, FOXK1, ADCY3, FKBP8, FSCN3, FXR2, RNF217, RAP2A,
INPP4A, KAZN, SCARF2, CAPN15, RCC2, LRRC1, FZD1, PHLPP2, SNX25, FHIP2A, ZNF236-DT, MYLIP, TNIP2, RHOBTB3, ATP8B1, TEX261, CST3, EGLN1, C11orf68, BTBD6, ARHGEF12, PKIA, DDX51, PIM3, SLK,
RAB40C, ZNF777, APCDD1, PDS5A, NCOA1, TRPC4AP, LAMC1, KLHL5, NCS1, CIC, MRAS, BCL7C, PIGQ, EVI5L, GPR161, FYN, CARD10, SH3GLB2, CTCF, SOWAHC, YY1, KCNMB4, FAM89A, LARP6, FOXF2,
RHOQ, ANKRD40, LZTS2, CLK2, DNAJB2, NCOA2, SIK3, SUSD1, PKN1, SAMD4B, TSR3, STIMATE, RASSF3, DAZAP1, ZSWIM4, CDC34, AFDN, NFKB1, KANSL1L, IL6ST, CEBPD, MAPKAPK2, SIPA1L2
